MAP2K6 knockdown 96h A549
Homo sapiens, Enrichr library L1000 Kinase and GPCR Perturbations

Set type: genes differentially expressed after knockdown, knockout, mutation or overexpression of the named gene
Resource: https://clue.io/

Up-regulated or higher (300):
ABHD3 ABO ACOT11 ADAM3A AGAP2 AGGF1 AHCYL2 ALDOAP2 ALMS1 ALPK1 ALX4 APC ARHGAP45 ARHGEF15 ARR3 ARSB ART4 ATF7 ATG4B ATN1 ATP2C2 ATP8B3 B3GALT1 B3GALT2 B3GALT5
BICDL1 BRINP1 BTBD8 C8orf44 CASP10 CBFA2T2 CCT8L2 CDC16 CDK20 CEP68 CFAP410 CHD4 CHPF CHRNA3 CIITA CNOT6 COPA COPS8 CRHR2 CROCCP3 CSHL1 CTLA4 CYB5B CYP2C19 CYRIB
CYSLTR2 CYTH4 DCAF10 DCAF4 DHX34 DIRAS2 DNAAF8 DNAH17 DNAJC13 DOHH DPH5 DPY19L2P2 DSCR4 DSTYK DTNA DUX1 DUX4L8 DVL3 E2F2 EGF EIF4EBP2 EIF5A2 ELL ENTREP2 EPB41L4A
EPB41L5 ERBIN ERC1 ERMAP ESRRB ETV6 EVI5 FAM204A FBXL12 FLJ42627 FPR3 FRK FRS2 FZD4 GAB1 GABRQ GAST GH1 GH2 GK2 GNA13 GNAT2 GOLGB1 GP9 GPER1
GRIK1 GUCY1B2 H2AC15 H4C7 H6PD HCG4B HMGCR HNF4A HOXB13 HOXD12 HSPB6 HTATSF1 IFIH1 IGLV3-19 IGLV6-57 IL12RB1 IPO8 IQSEC3 IREB2 KCNA1 KCNA10 KCNE1 KCTD3 KIF25-AS1 KIF26B
KISS1 KITLG KLHL12 KLHL26 KRTAP1-1 KRTAP2-4 LARP7 LATS1 LGALS8 LINC01963 LOC157562 LPAR2 LRRC37A3 LRRTM4 LY96 MACROH2A1 MAGI1 MAPK4 MAPRE2 MARCHF2 MAU2 MECP2 MED12 MEF2C MEF2D
MELTF MMP11 MMP28 MTFR1 MTMR8 MTNAP1 MTNR1A MTUS2 MYH7B NAB2 NAGA NAT8B NCKAP1 NCR2 NDOR1 NHLH2 NOTCH4 NOX1 NR2E3 NR4A1 NR4A3 NYX OR1F2P OR2J3 ORAI2
OTOF OVOL1 PACS1 PCDH9 PCDHGA11 PCDHGA3 PDE12 PDE7B PDX1 PIK3R2 PKNOX1 PLAAT2 PLD2 PLLP POU3F4 PPARA PPP1R1A PRB3 PRKCB PRP4K PRX PTPRA R3HDM1 RAB17 RAB40C
RAD17 RAD52 RAPGEF3 RASSF8 REM1 RFXAP RGP1 RHBG RING1 RNASE3 RPS6KA6 RS1 RUNX1 RXFP3 SCAMP1 SCRN3 SEMA4G SI SIKE1 SIRT4 SIX5 SLC11A1 SLC12A6 SLC16A7 SLC26A1
SLC2A11 SLC34A1 SLC35A1 SLC39A9 SLC6A4 SNX27 SPAM1 SPATA6L SPMAP2 SPON1 SPRYD7 ST18 STAG3L1 STIM1 STRAP STXBP3 SUPT7L TAAR2 TAC3 TAOK3 TAS2R10 TAS2R13 TAS2R3 TBC1D22B TCP10L3
TECTA TEX15 TIAM2 TMA16 TMED7 TMEM204 TNFRSF4 TP53I11 TRIM15 TRIM23 TRIM52 TRMU TRPC2 TTLL5 TUB TUBBP5 TUT1 UBA5 UBQLN4 UBXN2B USP34 VAMP7 VENTXP1 WIZ WNT7A
XPNPEP3 YEATS2 ZBTB7B ZC3H14 ZC3H7B ZER1 ZFC3H1 ZFHX2 ZFYVE26 ZKSCAN8 ZNF133 ZNF154 ZNF195 ZNF221 ZNF224 ZNF329 ZNF395 ZNF480 ZNF549 ZNF556 ZNF675 ZNF696 ZNF701 ZNF702P ZNF749

Down-regulated or lower (300):
MTMR14, TUBB1, GDF15, RPS26, CEBPG, PKD2L2, AAGAB, CLP1, SLC25A44, GPR31, KIF15, PTTG1, MSH6, CSNK1G2, CDC20, NUBP2, ERGIC3, TKT, TADA3, MLL4, SOX4, ZNF787, PSMA7, LINC00115, SLC6A16,
CHUK, TLX1, ADAM2, PHF21A, GCDH, KAT5, HAND1, DCAF1, SNAPC5, NEFL, ARFGAP1, BANP, OGFOD2, FADS2, LSM12, RNF8, ARPC4, MRPS2, LIMK1, KRT84, FGF2, MTIF2, IPO4, NFYC, SHCBP1,
LRPPRC, DUS2, DMAC2, XRCC1, DAZAP1, PKMYT1, MBOAT7, PRC1, SOD3, NAA60, VAPB, DBNDD1, PIK3CG, RPS10, RSL1D1, EDC4, NENF, KIF13B, CDC27, RPL7A, PCBP2, LRP10, NUP88, RNASEH1, PPP4C,
MRPS35, AXL, DENR, CELSR3, PIN1P1, SNRPD3, TIMM9, RBM25, CACYBP, PHKA1, ZNRD2, FAM120C, SUCLG1, RPL12, FOXM1, TSC22D2, RPP30, EPHX3, GZMM, SNTB2, POLR3K, SFXN3, TFPI2, EEF1G, MLST8,
SNRPB, PKN1, ATP6V0C, MAK16, AMIGO2, SRBD1, SPTA1, ZNF639, MRPS14, RPL27, HMCES, TOP2A, CHTOP, CENPA, BRMS1, ZMYM5, NLE1, UBE2A, BUB1, TPI1, B3GAT3, SNX17, CCDC9, IL4, DPP3,
INVS, ZNF35, JPT2, OAS1, YARS1, B9D1, HS3ST3B1, RBM10, UBE2E1, HS3ST1, UTP11, UBE2D1, FRG1, ABRAXAS2, KLHL29, CASC3, OTUD3, TRIM32, ASIC4, DCTPP1, XPO6, RRP7A, UBXN6, MTDH, KIF2C,
MBD2, CUL2, SLC25A32, PSMB5, DNM1, HILPDA, SNRNP25, NETO2, TTK, LAS1L, DPH2, PROSER1, CNOT9, BSN, SNHG14, UCHL3, RBL1, NHP2, TLE1, PHC3, GDF11, SLC75A1, TFCP2, MLEC, MRPL58,
TMC7, RBM26, DLL3, CDK2AP1, FADS1, ABCB8, CIAO1, FASTKD4, MAP4K2, TESPA1, MIS18A, ITGB5, GAMT, SMYD5, U2AF2, AMDHD2, ZDHHC24, GGCX, BMP7, PSMC3IP, TMEM222, KCNK7, PPP4R3B, DDB2, URB1,
ALG3, RPS2, LDB1, PBK, GNAT3, DDX19A, ANKHD1, CDKN2D, IL17A, BIRC5, CNPY2, RBM22, MKRN3, TFB1M, SIPA1L3, WDR74, RPL14, DDX28, PDCD2, PSMB6, FAAP100, CFL1, CRYGC, TMEM186, PRIM1,
KCMF1, NCAPH, GSG1, PCIF1, INPP5E, ATP8A2, TMX4, CALM3, GEMIN4, MRPL11, CCDC22, EXOC6B, FAU, RPLP1, EPCIP, CYB561D2, TUBB4B, FARSA, WDR83OS, PNP, DDX18, CD320, GSTCD, RPN1, VPS54,
MEN1, MYOZ3, CDC25A, CBLB, TIAL1, CCND1, DDX23, RUNX2, ZDHHC7, POU2F1, CLN6, PTTG3P, LIFR, DDX47, STIL, POLA2, SURF2, MKI67, NCAPD3, KHDRBS1, EIF2B4, ANAPC15, FAM89B, LFNG, HJURP,
MRPL17, EXOSC2, UMPS, METAP1, NOL6, DPYS, NTHL1, FLNA, FAM66D, NEK2, TULP1, CST8, NEK4, NUDC, NUP93, POLR2L, PPP2CA, MBIP, NR2C1, CYP4A22, PARD3, MRPS34, CYBC1, PAGR1, PARP6
